# 9hr desmopressin acetate

Organism: Rattus norvegicus
Source: Enrichr library TG GATES 2020
Set type: genes differentially expressed in rat or human cells and tissues after a compound
Resource: https://toxico.nibiohn.go.jp/english/

Genes (118):
- Aass (aminoadipate-semialdehyde synthase)
- Abcc2 (ATP binding cassette subfamily C member 2)
- Acaca (acetyl-CoA carboxylase alpha)
- Acer3 (alkaline ceramidase 3)
- Acot13 (acyl-CoA thioesterase 13)
- Adarb1 (adenosine deaminase, RNA-specific, B1)
- Amacr (alpha-methylacyl-CoA racemase)
- Aplp2 (amyloid beta precursor like protein 2)
- Arcn1 (archain 1 coat protein complex I subunit delta)
- Atl2 (atlastin GTPase 2)
- B4galnt1 (beta-1,4-N-acetyl-galactosaminyl transferase 1)
- B4galt1 (beta-1,4-galactosyltransferase 1)
- Cast (calpastatin)
- Cc2d2a (coiled-coil and C2 domain containing 2A)
- Ccnd1 (cyclin D1)
- Clybl (citramalyl-CoA lyase)
- Crem (cAMP responsive element modulator)
- Crot (carnitine O-octanoyltransferase)
- Ctps1 (CTP synthase 1)
- Ctse (cathepsin E)
- Ddx21 (DExD-box helicase 21)
- Ddx3x (DEAD-box helicase 3, X-linked)
- Ddx3x-ps1 (DEAD-box helicase 3, X-linked, pseudogene 1)
- Drgx (dorsal root ganglia homeobox)
- Efna5 (ephrin A5)
- Eif1a (eukaryotic translation initiation factor 1A)
- Eif4g2 (eukaryotic translation initiation factor 4, gamma 2)
- Ephb1 (Eph receptor B1)
- Exoc5 (exocyst complex component 5)
- Fabp2 (fatty acid binding protein 2)
- Fam98a (family with sequence similarity 98, member A)
- Fbxo33 (F-box protein 33)
- Fbxw8 (F-box and WD repeat domain containing 8)
- Fndc3b (fibronectin type III domain containing 3B)
- Gars1 (glycyl-tRNA synthetase 1)
- Gas5 (growth arrest specific 5)
- Gck (glucokinase)
- Gclc (glutamate-cysteine ligase, catalytic subunit)
- Gmps (guanosine monophosphate synthase)
- Gnpnat1 (glucosamine-phosphate N-acetyltransferase 1)
- Gtpbp4 (GTP binding protein 4)
- H6pd (hexose-6-phosphate dehydrogenase (glucose 1-dehydrogenase))
- Hars1 (histidyl-tRNA synthetase 1)
- Heatr1 (HEAT repeat containing 1)
- Heatr3 (HEAT repeat containing 3)
- Hmox1 (heme oxygenase 1)
- Homer1 (homer scaffold protein 1)
- Hsph1 (heat shock protein family H (Hsp110) member 1)
- Hycc2 (hyccin PI4KA lipid kinase complex subunit 2)
- Ift25 (intraflagellar transport 25)
- Igf2bp3 (insulin-like growth factor 2 mRNA binding protein 3)
- Il17b (interleukin 17B)
- Irak3 (interleukin-1 receptor-associated kinase 3)
- Ireb2 (iron responsive element binding protein 2)
- Jam2 (junctional adhesion molecule 2)
- Khnyn (KH and NYN domain containing)
- Kifc2 (kinesin family member C2)
- Klhdc1 (kelch domain containing 1)
- Klhl23 (kelch-like family member 23)
- Lrrn4 (leucine rich repeat neuronal 4)
- Manea (mannosidase, endo-alpha)
- Mbnl2 (muscleblind-like splicing regulator 2)
- Mcm6 (minichromosome maintenance complex component 6)
- Mgat2 (alpha-1,6-mannosyl-glycoprotein 2-beta-N-acetylglucosaminyltransferase)
- Midn (midnolin)
- Mrps2 (mitochondrial ribosomal protein S2)
- Myo7b (myosin VIIb)
- Nars1 (asparaginyl-tRNA synthetase 1)
- Ndufaf4 (NADH:ubiquinone oxidoreductase complex assembly factor 4)
- Nedd4l (NEDD4 like E3 ubiquitin protein ligase)
- Nos3 (nitric oxide synthase 3)
- Nrep (neuronal regeneration related protein)
- Palm2akap2 (PALM2 and AKAP2 fusion)
- Papola (poly (A) polymerase alpha)
- Paqr9 (progestin and adipoQ receptor family member 9)
- Pde8a (phosphodiesterase 8A)
- Pdxdc1 (pyridoxal-dependent decarboxylase domain containing 1)
- Pdzph1 (PDZ and pleckstrin homology domains 1)
- Pggt1b (protein geranylgeranyltransferase type I subunit beta)
- Pklr (pyruvate kinase L/R)
- Polr1b (RNA polymerase I subunit B)
- Ppp3ca (protein phosphatase 3 catalytic subunit alpha)
- Prkacb (protein kinase cAMP-activated catalytic subunit beta)
- Ptprn (protein tyrosine phosphatase, receptor type, N)
- Pxmp4 (peroxisomal membrane protein 4)
- Rad23b (RAD23 nucleotide excision repair protein B)
- Rbpj (recombination signal binding protein for immunoglobulin kappa J region)
- Rdx (radixin)
- Rgs3 (regulator of G-protein signaling 3)
- Sdad1 (SDA1 domain containing 1)
- Sec23b (SEC23 B, COPII component)
- Slc16a12 (solute carrier family 16, member 12)
- Slc22a23 (solute carrier family 22, member 23)
- Slc22a8 (solute carrier family 22 member 8)
- Slc25a15 (solute carrier family 25 member 15)
- Slc30a7 (solute carrier family 30 member 7)
- Slc35e1 (solute carrier family 35, member E1)
- Slc6a9 (solute carrier family 6 member 9)
- Sparcl1 (SPARC like 1)
- Tardbp (TAR DNA binding protein)
- Timm9 (translocase of inner mitochondrial membrane 9)
- Tmcc2 (transmembrane and coiled-coil domain family 2)
- Tmed7 (transmembrane p24 trafficking protein 7)
- Tom1l2 (target of myb1 like 2 membrane trafficking protein)
- Top1 (DNA topoisomerase I)
- Tsen2 (tRNA splicing endonuclease subunit 2)
- Tspo (translocator protein)
- Tspyl4 (TSPY-like 4)
- Tsr1 (TSR1, ribosome maturation factor)
- Txndc5 (thioredoxin domain containing 5)
- Ubxn8 (UBX domain protein 8)
- Usp8 (ubiquitin specific peptidase 8)
- Utp6 (UTP6 small subunit processome component)
- Wapl (WAPL cohesin release factor)
- Wfdc3 (WAP four-disulfide core domain 3)
- Wsb2 (WD repeat and SOCS box-containing 2)
- Xiap (X-linked inhibitor of apoptosis)
- Znf846 (zinc finger protein 846)
